Gene set: LIVF001-011
Species: Homo sapiens
Database: Harmonizome dataset LINCS L1000 CMAP Chemical Perturbation Consensus Signatures
Set type: small molecule perturbation
Association: gene-small molecule associations by differential expression of gene following small molecule perturbation
Measurement: gene expression by L1000 assay

Increased expression (220):
ADRB2, ENOSF1, RAC2, TCTN1, TIPARP, PRKCH, CD40, HES1, SNAP25, MMP2, HTATIP2, HSD17B11, STIMATE, CHGB, REL, RPL39L, TTLL3, S1PR5, IFNG, SRBD1, CTTN, TMEM74B, KCNK3, FOXF2, CHSY1,
PRSS23, ANXA3, TYMS, PEX13, TAOK3, APLP2, ZMPSTE24, ZNF165, MT1M, COXFA4L2, ADM, CD79A, PHACTR4, MALL, SNAPC1, MCTP2, ALDH1A3, ARAP2, CRK, SC5D, TP53TG1, PFKL, BAZ1A, SLC5A6, LY6G5C,
CSN1S1, ZNF654, PLOD2, CFH, NDNF, ITGB6, CSN2, LRRC8E, RHOF, GZMH, RBM34, HCRT, GDF11, PCNA, MYT1L, PTHLH, SLC39A8, DCAF7, NKG7, ARPP19, GMCL1, PDE4C, PGAM1, TATDN2, NKX3-2,
CCDC70, TBX21, ARHGAP6, SLC30A10, B3GALNT1, GCHFR, UBR7, HCLS1, ENAH, ETNK1, TUBB6, ANKMY1, TXNRD1, KRT7, TMEM100, HAT1, PDK3, PADI3, TMEM156, SLC12A5, NPY, ERG, BTN1A1, COCH, TPD52,
DENND4C, EOGT, LHX1, PRSS8, GJA1, CAST, BMP6, HLTF, MNX1, NBL1, SLC15A2, PPARG, CHGA, PWP2, SPAG4, ANXA4, CDC25B, SYNCRIP, TSGA10, KMT5A, KLRD1, STOM, ENPP2, DCAF17, PRG4,
HSPH1, SBNO1, KRT18, ACTR2, NDUFC1, ACOX1, MTARC2, TBX3, IL12RB2, PDXK, RPS25, YWHAQ, MOS, THSD7A, GUCY1A1, CACNA1H, HPRT1, TBC1D22B, CMPK1, LITAF, TINAGL1, TMPRSS2, HESX1, TNIP3, CLEC11A,
NCF1C, LMO2, WDR7, SNRNP27, C1S, ZC3H13, CXCL13, GIT2, IZUMO4, GRK4, NUCKS1, STAT4, TDG, GLUD1, TAC1, ANKRD40, SWAP70, NFIB, GNPTAB, GPD2, UBE2A, LPCAT1, AFTPH, SIRAL2, DIRAS3,
NEFH, MGP, FRK, EAF2, TGM2, RAB21, UPK2, MPZL2, EI24, KLK2, DEPDC5, TALDO1, KIF16B, STON1, UBE4A, CLGN, SYT17, STMN2, TMEM135, IFT25, KRT17, GPC3, HOXB13, NPTN, ENTPD3,
TGIF1, CEMIP2, OSBPL10, RGS5, DNAJB4, OSTM1, TARP, PTGER4, TCIM, BZW1, SRC, FGFBP1, SCAF11, CLDN15, ADIRF, DIXDC1, CTSK, EGR1, CARHSP1, ADCY3

Decreased expression (285):
ABHD6, TNFRSF21, MRPS2, RPS4Y1, IMPA2, YME1L1, RAB11FIP2, RASA1, IL22RA1, DNASE1L3, COASY, PAEP, PAFAH1B1, WAC, UBAC1, SUSD4, CLEC4M, AMBRA1, OBP2A, MTA1, EMX2, THBS4, ZNF415, PPP1R13B, MTPAP,
CD1D, POF1B, EDAR, FOXG1, DCUN1D2, CCL27, TMEM8B, VPS33B, PTOV1, RALGPS1, BIRC7, POMT1, TLR5, AQP9, SGCB, DOK5, SHROOM2, LCAT, PRRC2B, SNAPC4, ENPP1, DHRS1, GP6, APAF1, MED27,
ZNF248, CACNA1S, SSNA1, HSDL2, TOM1, NMT2, PCDHGA10, CSF3R, SLC16A10, DAD1, STAB2, HAS2, NPAP1, SLC25A14, FSD1, RPS5, SLC45A2, RAB15, CTNND1, PECR, NUP214, EMID1, AMPD1, NFATC3, CD4,
FBXL7, CPSF4, ABI1, CDH2, CTDNEP1, EDF1, ZNF710, TUBGCP2, ANG, DUSP13B, GFRA1, DCTN2, ANAPC2, SULF1, CFP, GRK3, MCF2L, PSORS1C2, ENO3, GYPC, DPP6, HDAC5, NELFA, ARMCX4, LZTS1,
GSTA4, TUBBP5, BTNL2, CCR8, CAND2, DCAF8, PPP2R3A, ZFAND5, ARHGAP22, STOML2, WASF3, TCEA2, NAT2, CCDC28B, MUC13, SLC67A1, MIIP, CDHR2, PTN, ZC2HC1A, DLG3, TECR, EPHB6, THRB, KIAA0232,
SYNDIG1, STXBP1, LILRA4, NDUFA9, ACAA2, PMPCA, DSE, SNCAIP, PARP2, FBLN5, ADCY8, PMM1, VASH1, FKBP15, TUBB1, PCLO, TREM1, TYRO3, FPR1, ADORA3, GIP, BAIAP2L2, TRHDE, LOC100130331, PKNOX2,
ACAN, ADRA2C, DIP2C, PCDHA2, CASQ1, PRKAB2, NELFB, ING4, PTPA, TIPRL, LRRC20, KIF5B, CISH, MST1, LGALS2, GAK, ADGRE1, DPM3, CCR7, RTF2, AMOT, ADGRE3, BCL9, ELSPBP1, HLA-B,
CTNNBIP1, ANXA9, UBE2L6, CLEC1B, EOLA2-DT, PEX5, CENPT, DCTN3, INTS11, TNNT3, NOTCH2NLA, PPP1R26, GSTM4, LEF1, ITGB1BP2, PTGS1, TIAM1, TMSB10, PHACTR1, SNRNP35, TNFRSF25, NOD2, GLS2, ITGA2B, GRIK2,
HAMP, DLL3, PSME3IP1, BMP4, APOL5, P2RY13, GRIA3, GPRC5D, ENTPD2, KLHL1, ESR1, VAMP4, ZNF335, SRRM2, SEC16A, COX6A2, CSF1, CHST1, CPTP, BCAT2, LRPAP1, TJP3, CBR3, ARFGAP3, CDK11A,
SCN8A, CA12, SRPK3, GPR107, CD5L, FHL3, PIMREG, MLLT10, GGCT, NDP, GTF3C4, CDKN1B, NALF1, SHCBP1, NOTCH1, PDK2, PNPLA3, IFNAR2, MICU1, ACKR5, GRIN2B, ZNF671, DCLRE1C, IL1R2, TUB,
OCA2, RGSL1, MAP1S, ASAP3, ZNF586, COQ4, SLC35H1, DIPK1A, ZNF219, MYH7B, GNA14, LMBR1L, CDC42BPB, RABL3, PDCD4, STX6, HTN1, RDH5, UIMC1, USP13, LILRB5, RAD23A, PFDN1, CIAO3, CRISP1,
UQCRFS1, NCAPH2, CD48, GRPR, HTT, DLGAP4, TRDN, CDHR5, RGP1, WT1-AS
